CPC012 VCAP 24H-BRD-K81813927-10.0
Homo sapiens, Enrichr library LINCS L1000 Chem Pert

Set type: genes differentially expressed after treatment with a drug or compound
Resource: https://clue.io/

Up-regulated or higher (16):
- ABCE1 (ATP binding cassette subfamily E member 1)
- APOOL (apolipoprotein O like)
- AVIL (advillin)
- CALM1 (calmodulin 1)
- CASP6 (caspase 6)
- CCDC92 (coiled-coil domain containing 92)
- CIB2 (calcium and integrin binding family member 2)
- CREBBP (CREB binding lysine acetyltransferase)
- DICER1 (dicer 1, ribonuclease III)
- DLK2 (delta like non-canonical Notch ligand 2)
- DUSP1 (dual specificity phosphatase 1)
- KAZN (kazrin, periplakin interacting protein)
- KIAA0753 (KIAA0753)
- OPLAH (5-oxoprolinase, ATP-hydrolysing)
- SNX6 (sorting nexin 6)
- TSPAN6 (tetraspanin 6)

Down-regulated or lower (18):
DKFZP434A062 WFDC8 INPP5B DTX2 NOX4 NPHS1 CALU TSKU IMPDH1 NPM1 NR4A3 WASHC3 IFNA14 COL16A1 IFNGR1 NRG1 KCNA6 MPP3
